Organism: Homo sapiens
Source: Enrichr library LINCS L1000 Chem Pert
Set type: genes differentially expressed after treatment with a drug or compound
Resource: https://clue.io/

Up-regulated or higher (49):
- AGA (aspartylglucosaminidase)
- ANPEP (alanyl aminopeptidase, membrane)
- AOC1 (amine oxidase copper containing 1)
- ARHGEF2 (Rho/Rac guanine nucleotide exchange factor 2)
- ASNS (asparagine synthetase (glutamine-hydrolyzing))
- BANK1 (B cell scaffold protein with ankyrin repeats 1)
- CA1 (carbonic anhydrase 1)
- CBS (cystathionine beta-synthase)
- CCDC92 (coiled-coil domain containing 92)
- CCNG2 (cyclin G2)
- CEBPG (CCAAT enhancer binding protein gamma)
- CTSB (cathepsin B)
- DDIT4 (DNA damage inducible transcript 4)
- DIXDC1 (DIX domain containing 1)
- DNAJB9 (DnaJ heat shock protein family (Hsp40) member B9)
- EIF4EBP1 (eukaryotic translation initiation factor 4E binding protein 1)
- F2RL1 (F2R like trypsin receptor 1)
- FBN2 (fibrillin 2)
- FIS1 (fission, mitochondrial 1)
- ID2 (inhibitor of DNA binding 2)
- IGF2BP3 (insulin like growth factor 2 mRNA binding protein 3)
- IRAG2 (inositol 1,4,5-triphosphate receptor associated 2)
- LAT2 (linker for activation of T cells family member 2)
- LY86 (lymphocyte antigen 86)
- MTHFD2 (methylenetetrahydrofolate dehydrogenase (NADP+ dependent) 2, methenyltetrahydrofolate cyclohydrolase)
- NNMT (nicotinamide N-methyltransferase)
- NPTX2 (neuronal pentraxin 2)
- PAN2 (poly(A) specific ribonuclease subunit PAN2)
- PDZK1 (PDZ domain containing 1)
- PHGDH (phosphoglycerate dehydrogenase)
- PLK2 (polo like kinase 2)
- POLG2 (DNA polymerase gamma 2, accessory subunit)
- PROM1 (prominin 1)
- PYCR1 (pyrroline-5-carboxylate reductase 1)
- RGS13 (regulator of G protein signaling 13)
- SC5D (sterol-C5-desaturase)
- SCNN1A (sodium channel epithelial 1 subunit alpha)
- SEL1L3 (SEL1L family member 3)
- SELENOP (selenoprotein P)
- SLC38A1 (solute carrier family 38 member 1)
- SPINK4 (serine peptidase inhibitor Kazal type 4)
- TCTA (T cell leukemia translocation altered)
- TFF1 (trefoil factor 1)
- TMEM176B (transmembrane protein 176B)
- TMEM243 (transmembrane protein 243)
- TSPAN12 (tetraspanin 12)
- TSPAN13 (tetraspanin 13)
- ZBTB18 (zinc finger and BTB domain containing 18)
- ZDHHC4 (zDHHC palmitoyltransferase 4)

Down-regulated or lower (25):
- ALDH1A3 (aldehyde dehydrogenase 1 family member A3)
- BAZ1A (bromodomain adjacent to zinc finger domain 1A)
- CCND1 (cyclin D1)
- CDK2 (cyclin dependent kinase 2)
- CGA (glycoprotein hormones, alpha polypeptide)
- CYP1B1 (cytochrome P450 family 1 subfamily B member 1)
- EFEMP1 (EGF-like fibulin extracellular matrix protein 1)
- EIF5A (eukaryotic translation initiation factor 5A)
- FHOD3 (formin homology 2 domain containing 3)
- FLRT2 (fibronectin leucine rich transmembrane protein 2)
- FUS (FUS DNA/RNA binding protein)
- GATA3 (GATA binding protein 3)
- IL1B (interleukin 1 beta)
- MAGEA3 (MAGE family member A3)
- MLANA (melan-A)
- NXN (nucleoredoxin)
- PALMD (palmdelphin)
- PRKCQ (protein kinase C theta)
- RPS6KA5 (ribosomal protein S6 kinase A5)
- SCUBE2 (signal peptide, CUB domain and EGF like domain containing 2)
- SFTPA2 (surfactant protein A2)
- THBS1 (thrombospondin 1)
- TMEM45A (transmembrane protein 45A)
- TYRP1 (tyrosinase related protein 1)
- UBE2C (ubiquitin conjugating enzyme E2 C)

Gene list: LJP007 PC3 24H-TPCA-1-10
